CPC006 A549 6H-imodium-10.0
Homo sapiens, Enrichr library LINCS L1000 Chem Pert

Set type: genes differentially expressed after treatment with a drug or compound
Resource: https://clue.io/

Up-regulated or higher (34):
- EID1 (EP300 interacting inhibitor of differentiation 1)
- CAPRIN1 (cell cycle associated protein 1)
- SQOR (sulfide quinone oxidoreductase)
- EP400 (E1A binding protein p400)
- HADH (hydroxyacyl-CoA dehydrogenase)
- NAXD (NAD(P)HX dehydratase)
- EHD2 (EH domain containing 2)
- CACYBP (calcyclin binding protein)
- NOTCH1 (notch receptor 1)
- PDS5A (PDS5 cohesin associated factor A)
- STK10 (serine/threonine kinase 10)
- ABI2 (abl interactor 2)
- EVI5 (ecotropic viral integration site 5)
- HUS1 (HUS1 checkpoint clamp component)
- APLNR (apelin receptor)
- DLGAP4 (DLG associated protein 4)
- CDK4 (cyclin dependent kinase 4)
- NQO2 (N-ribosyldihydronicotinamide:quinone dehydrogenase 2)
- CDH3 (cadherin 3)
- CIAPIN1 (cytokine induced apoptosis inhibitor 1)
- GCLC (glutamate-cysteine ligase catalytic subunit)
- CBFA2T2 (CBFA2/RUNX1 partner transcriptional co-repressor 2)
- OSBPL7 (oxysterol binding protein like 7)
- CIZ1 (CDKN1A interacting zinc finger protein 1)
- RAD50 (RAD50 double strand break repair protein)
- DBP (D-box binding PAR bZIP transcription factor)
- DSG2 (desmoglein 2)
- CA12 (carbonic anhydrase 12)
- CLTA (clathrin light chain A)
- CCL8 (C-C motif chemokine ligand 8)
- PTK2B (protein tyrosine kinase 2 beta)
- HNRNPH2 (heterogeneous nuclear ribonucleoprotein H2)
- PROS1 (protein S)
- INO80B (INO80 complex subunit B)

Down-regulated or lower (10):
- GAPDH (glyceraldehyde-3-phosphate dehydrogenase)
- AURKA (aurora kinase A)
- NPAS2 (neuronal PAS domain protein 2)
- LINC00574 (long independently transcribed non-coding RNA 574)
- ADCK2 (aarF domain containing kinase 2)
- ART3 (ADP-ribosyltransferase 3 (inactive))
- CYLD (CYLD lysine 63 deubiquitinase)
- BTD (biotinidase)
- DHRS2 (dehydrogenase/reductase 2)
- NPR2 (natriuretic peptide receptor 2)
